Set: A 922500
Species: Homo sapiens
Database: Harmonizome dataset DeepCoverMOA Drug Mechanisms of Action
Link: https://pubchem.ncbi.nlm.nih.gov/compound/24768261
Set type: drug perturbation
Association: gene-small molecule associations by differential expression of gene following small molecule perturbation
Measurement: protein expression by mass spectrometry

High expression (100):
- NCKAP1L (NCK associated protein 1 like)
- FAN1 (FANCD2 and FANCI associated nuclease 1)
- CPE (carboxypeptidase E)
- UROS (uroporphyrinogen III synthase)
- TCF19 (transcription factor 19)
- HERPUD1 (homocysteine inducible ER protein with ubiquitin like domain 1)
- FDFT1 (farnesyl-diphosphate farnesyltransferase 1)
- KLHL18 (kelch like family member 18)
- DERPC (DERPC proline and glycine rich nuclear protein)
- ZNF195 (zinc finger protein 195)
- ZNF587B (zinc finger protein 587B)
- PRELID1 (PRELI domain containing 1)
- SEZ6L2 (seizure related 6 homolog like 2)
- PMFBP1 (polyamine modulated factor 1 binding protein 1)
- TFDP2 (transcription factor Dp-2)
- STOML1 (stomatin like 1)
- CROCC2 (ciliary rootlet coiled-coil, rootletin family member 2)
- ADK (adenosine kinase)
- CDC14A (cell division cycle 14A)
- CCDC85B (coiled-coil domain containing 85B)
- GCH1 (GTP cyclohydrolase 1)
- WNT10B (Wnt family member 10B)
- VWA1 (von Willebrand factor A domain containing 1)
- MFAP3 (microfibril associated protein 3)
- OTUD5 (OTU deubiquitinase 5)
- CHST3 (carbohydrate sulfotransferase 3)
- PES1 (pescadillo ribosomal biogenesis factor 1)
- SMO (smoothened, frizzled class receptor)
- VMA21 (vacuolar ATPase assembly factor VMA21)
- NDUFB8 (NADH:ubiquinone oxidoreductase subunit B8)
- HYLS1 (HYLS1 centriolar and ciliogenesis associated)
- RNF138 (ring finger protein 138)
- CD320 (CD320 molecule)
- CIC (capicua transcriptional repressor)
- TNFRSF10A (TNF receptor superfamily member 10a)
- KPTN (kaptin, actin binding protein)
- C12orf57 (chromosome 12 open reading frame 57)
- TAFAZZIN (tafazzin, phospholipid-lysophospholipid transacylase)
- KPNA5 (karyopherin subunit alpha 5)
- SPRTN (SprT-like N-terminal domain)
- NR1D1 (nuclear receptor subfamily 1 group D member 1)
- DESI2 (desumoylating isopeptidase 2)
- SREBF2 (sterol regulatory element binding transcription factor 2)
- ZDHHC8 (zDHHC palmitoyltransferase 8)
- SLC35F3 (solute carrier family 35 member F3)
- STARD9 (StAR related lipid transfer domain containing 9)
- RND3 (Rho family GTPase 3)
- FAM120C (family with sequence similarity 120 member C)
- PEX5 (peroxisomal biogenesis factor 5)
- F8A1 (coagulation factor VIII associated 1)
- SP140L (SP140 like nuclear body protein)
- REV1 (REV1 DNA directed polymerase)
- COL1A1 (collagen type I alpha 1 chain)
- UBN1 (ubinuclein 1)
- CHPF (chondroitin polymerizing factor)
- POLR3K (RNA polymerase III subunit K)
- PPP1R11 (protein phosphatase 1 regulatory inhibitor subunit 11)
- ARAP2 (ArfGAP with RhoGAP domain, ankyrin repeat and PH domain 2)
- BTBD7 (BTB domain containing 7)
- TTC31 (tetratricopeptide repeat domain 31)
- CENPT (centromere protein T)
- CSNK1G3 (casein kinase 1 gamma 3)
- DES (desmin)
- HMGCS1 (3-hydroxy-3-methylglutaryl-CoA synthase 1)
- CSTPP1 (centriolar satellite-associated tubulin polyglutamylase complex regulator 1)
- ZDHHC21 (zDHHC palmitoyltransferase 21)
- TBC1D14 (TBC1 domain family member 14)
- KDM4D (lysine demethylase 4D)
- TTC7A (tetratricopeptide repeat domain 7A)
- ARHGAP22 (Rho GTPase activating protein 22)
- COL6A3 (collagen type VI alpha 3 chain)
- PPHLN1 (periphilin 1)
- SHFL (shiftless antiviral inhibitor of ribosomal frameshifting)
- CCHCR1 (coiled-coil alpha-helical rod protein 1)
- COQ10B (coenzyme Q10B)
- GNAZ (G protein subunit alpha z)
- PRMT6 (protein arginine methyltransferase 6)
- LRCH4 (leucine rich repeats and calponin homology domain containing 4)
- ZBTB24 (zinc finger and BTB domain containing 24)
- PPP2R3A (protein phosphatase 2 regulatory subunit B''alpha)
- ATRN (attractin)
- TTC27 (tetratricopeptide repeat domain 27)
- ADAP2 (ArfGAP with dual PH domains 2)
- KDM6B (lysine demethylase 6B)
- SLC16A7 (solute carrier family 16 member 7)
- FXN (frataxin)
- KMT2C (lysine methyltransferase 2C)
- RBMS1 (RNA binding motif single stranded interacting protein 1)
- PRICKLE3 (prickle planar cell polarity protein 3)
- PRDM4 (PR/SET domain 4)
- UROC1 (urocanate hydratase 1)
- RPP21 (ribonuclease P subunit p21)
- FHIP1A (FHF complex subunit HOOK interacting protein 1A)
- SRPX (sushi repeat containing protein X-linked)
- HGH1 (HGH1 cochaperone)
- GAS2L1 (growth arrest specific 2 like 1)
- HSBP1 (heat shock factor binding protein 1)
- CIAO2B (cytosolic iron-sulfur assembly component 2B)
- CCND3 (cyclin D3)
- FBXL8 (F-box and leucine rich repeat protein 8)

Low expression (100):
TRIML2, COL17A1, C6orf62, PEX2, IFIT3, KDM4B, PLIN2, TGFBR3, LSM11, OPA3, SBSN, ASB8, CYP1A1, KDM5B, EPB41L5, GLT8D2, TCEANC2, ZXDC, DOCK11, ADCY6, DMTF1, NAPEPLD, FYRD1, ADGRV1, HRH1,
DHRS2, SULT1C2, PIEZO1, KLHL9, TMEM168, SVIP, ZNF76, C4orf33, MAGEF1, COL2A1, SGSM1, NDRG1, RBMS2, OSBPL2, ZNF189, H1-0, BLZF1, UNC13A, ACTMAP, GMDS, COL14A1, RFXAP, ZC3H6, MARCKS, ACSM3,
FAS, PTRHD1, HECA, H1-4, KIAA0232, MSRB2, NKAP, S100PBP, SEPTIN6, PPP1R15A, ZKSCAN3, LCP1, CORO2B, ZC3H14, TTN, NCOA6, BFAR, TNK2, TRO, WIPI1, ANKEF1, PSMB9, ZNF335, EXT1, RTN2,
MGAT4B, PHF12, C2orf72, TMEM120B, IFIH1, SETD9, ZDHHC12, ADAM22, FEZ2, HRAS, FAM219B, PRG4, MIEF2, TMC4, CYBA, PPTC7, SMPD2, FBXO17, MIGA2, NUCKS1, LAMC2, GMCL1, TST, SMAD1, BLOC1S1
